# Esmolol (hydrochloride)_SW 900

Organism: Homo sapiens
Source: Harmonizome dataset Tahoe Therapeutics Tahoe 100M Perturbation Atlas
Set type: drug perturbation
Association: gene-drug perturbation associations by differential expression of gene following drug perturbation
Measurement: gene expression by RNA-seq

Esmolol (hydrochloride) perturbation in SW 900 cell line (Tahoe Therapeutics)

Increased expression (100):
- FN1 (fibronectin 1)
- NRG1 (neuregulin 1)
- GAPDH (glyceraldehyde-3-phosphate dehydrogenase)
- HMGA2 (high mobility group AT-hook 2)
- EXT1 (exostosin glycosyltransferase 1)
- P4HB (prolyl 4-hydroxylase subunit beta)
- GLIS3 (GLIS family zinc finger 3)
- EFNA5 (ephrin A5)
- GBE1 (1,4-alpha-glucan branching enzyme 1)
- STC2 (stanniocalcin 2)
- FTH1 (ferritin heavy chain 1)
- VCL (vinculin)
- ZSWIM6 (zinc finger SWIM-type containing 6)
- KCNMA1 (potassium calcium-activated channel subfamily M alpha 1)
- TRIO (trio Rho guanine nucleotide exchange factor)
- ASPH (aspartate beta-hydroxylase)
- GRB10 (growth factor receptor bound protein 10)
- SYT1 (synaptotagmin 1)
- LIMCH1 (LIM and calponin homology domains 1)
- SQSTM1 (sequestosome 1)
- MYH9 (myosin heavy chain 9)
- CDH11 (cadherin 11)
- APLP2 (amyloid beta precursor like protein 2)
- SFTPA2 (surfactant protein A2)
- RAI14 (retinoic acid induced 14)
- AEBP2 (AE binding protein 2)
- VEGFA (vascular endothelial growth factor A)
- FNDC3B (fibronectin type III domain containing 3B)
- ITGA1 (integrin subunit alpha 1)
- LOXL2 (lysyl oxidase like 2)
- DOCK5 (dedicator of cytokinesis 5)
- PDLIM5 (PDZ and LIM domain 5)
- MBD5 (methyl-CpG binding domain protein 5)
- ITGA2 (integrin subunit alpha 2)
- MRPS6 (mitochondrial ribosomal protein S6)
- HIPK2 (homeodomain interacting protein kinase 2)
- PHLDA1 (pleckstrin homology like domain family A member 1)
- GPC6 (glypican 6)
- SHB (SH2 domain containing adaptor protein B)
- TNS3 (tensin 3)
- NRP1 (neuropilin 1)
- FLNA (filamin A)
- SMAD3 (SMAD family member 3)
- PDE4D (phosphodiesterase 4D)
- NTN4 (netrin 4)
- MCL1 (MCL1 apoptosis regulator, BCL2 family member)
- RASAL2 (RAS protein activator like 2)
- TBC1D8 (TBC1 domain family member 8)
- NPAS2 (neuronal PAS domain protein 2)
- CTBP2 (C-terminal binding protein 2)
- MAML2 (mastermind like transcriptional coactivator 2)
- PRKCA (protein kinase C alpha)
- RABGEF1 (RAB guanine nucleotide exchange factor 1)
- LOC112694756 (uncharaterized LOC112694756)
- ERRFI1 (ERBB receptor feedback inhibitor 1)
- MAPKAPK2 (MAPK activated protein kinase 2)
- ITGA3 (integrin subunit alpha 3)
- AGAP1 (ArfGAP with GTPase domain, ankyrin repeat and PH domain 1)
- FOSB (FosB proto-oncogene, AP-1 transcription factor subunit)
- LRMDA (leucine rich melanocyte differentiation associated)
- ATP2B1 (ATPase plasma membrane Ca2+ transporting 1)
- PALLD (palladin, cytoskeletal associated protein)
- ATXN1 (ataxin 1)
- SRRM2 (serine/arginine repetitive matrix 2)
- DCBLD2 (discoidin, CUB and LCCL domain containing 2)
- SLC6A6 (solute carrier family 6 member 6)
- HIVEP2 (HIVEP zinc finger 2)
- POLR2A (RNA polymerase II subunit A)
- PLCB1 (phospholipase C beta 1)
- ARHGAP35 (Rho GTPase activating protein 35)
- INTS6 (integrator complex subunit 6)
- ETV6 (ETS variant transcription factor 6)
- TCIM (transcriptional and immune response regulator)
- TGFB1 (transforming growth factor beta 1)
- SLC5A3 (solute carrier family 5 member 3)
- SEPTIN9 (septin 9)
- NAV1 (neuron navigator 1)
- ARIH1 (ariadne RBR E3 ubiquitin protein ligase 1)
- FHL2 (four and a half LIM domains 2)
- EGFR (epidermal growth factor receptor)
- RNF213 (ring finger protein 213)
- OSMR (oncostatin M receptor)
- DNAH5 (dynein axonemal heavy chain 5)
- ZMIZ1 (zinc finger MIZ-type containing 1)
- ENO2 (enolase 2)
- DST (dystonin)
- MACF1 (microtubule actin crosslinking factor 1)
- VEGFC (vascular endothelial growth factor C)
- TBC1D22A (TBC1 domain family member 22A)
- HERC4 (HECT and RLD domain containing E3 ubiquitin protein ligase 4)
- ERN1 (endoplasmic reticulum to nucleus signaling 1)
- SLC35F3 (solute carrier family 35 member F3)
- ABL2 (ABL proto-oncogene 2, non-receptor tyrosine kinase)
- TUFT1 (tuftelin 1)
- WNK1 (WNK lysine deficient protein kinase 1)
- LOC102724023 (glutamine amidotransferase class 1 domain containing 3B)
- VPS13B (vacuolar protein sorting 13 homolog B)
- RAD51B (RAD51 paralog B)
- NRIP1 (nuclear receptor interacting protein 1)
- CNIH3 (cornichon family AMPA receptor auxiliary protein 3)

Decreased expression (100):
- CXCL8 (C-X-C motif chemokine ligand 8)
- HSPA5 (heat shock protein family A (Hsp70) member 5)
- CYP1B1 (cytochrome P450 family 1 subfamily B member 1)
- NAMPT (nicotinamide phosphoribosyltransferase)
- PTGS2 (prostaglandin-endoperoxide synthase 2)
- HIF1A (hypoxia inducible factor 1 subunit alpha)
- PTMA (prothymosin alpha)
- FTL (ferritin light chain)
- ERO1A (endoplasmic reticulum oxidoreductase 1 alpha)
- TMSB10 (thymosin beta 10)
- RPL35A (ribosomal protein L35a)
- RPS24 (ribosomal protein S24)
- IER3 (immediate early response 3)
- RPLP1 (ribosomal protein lateral stalk subunit P1)
- CALM2 (calmodulin 2)
- MAP3K2 (mitogen-activated protein kinase kinase kinase 2)
- VIM (vimentin)
- MARCHF6 (membrane associated ring-CH-type finger 6)
- TPT1 (tumor protein, translationally-controlled 1)
- MT2A (metallothionein 2A)
- SLC25A36 (solute carrier family 25 member 36)
- RNF145 (ring finger protein 145)
- RPL34 (ribosomal protein L34)
- NPM1 (nucleophosmin 1)
- PSMD14 (proteasome 26S subunit, non-ATPase 14)
- RPL31 (ribosomal protein L31)
- YWHAZ (tyrosine 3-monooxygenase/tryptophan 5-monooxygenase activation protein zeta)
- ZNF292 (zinc finger protein 292)
- MAP4K5 (mitogen-activated protein kinase kinase kinase kinase 5)
- HNRNPU (heterogeneous nuclear ribonucleoprotein U)
- TFPI2 (tissue factor pathway inhibitor 2)
- PLEKHB2 (pleckstrin homology domain containing B2)
- SOD2 (superoxide dismutase 2)
- KDM3A (lysine demethylase 3A)
- RPL12 (ribosomal protein L12)
- RAB3GAP1 (RAB3 GTPase activating protein catalytic subunit 1)
- RAD21 (RAD21 cohesin complex component)
- NIPBL (NIPBL cohesin loading factor)
- CLINT1 (clathrin interactor 1)
- RHEB (Ras homolog, mTORC1 binding)
- RICTOR (RPTOR independent companion of MTOR complex 2)
- CANX (calnexin)
- EPS8 (EGFR pathway substrate 8, signaling adaptor)
- RPS27A (ribosomal protein S27a)
- RBM39 (RNA binding motif protein 39)
- ZMYM2 (zinc finger MYM-type containing 2)
- PPP1CB (protein phosphatase 1 catalytic subunit beta)
- NAP1L1 (nucleosome assembly protein 1 like 1)
- KPNB1 (karyopherin subunit beta 1)
- CXCL1 (C-X-C motif chemokine ligand 1)
- OGA (O-GlcNAcase)
- RAP1B (RAP1B, member of RAS oncogene family)
- TNPO1 (transportin 1)
- TFG (trafficking from ER to golgi regulator)
- ECT2 (epithelial cell transforming 2)
- ANLN (anillin, actin binding protein)
- CNOT2 (CCR4-NOT transcription complex subunit 2)
- PNRC1 (proline rich nuclear receptor coactivator 1)
- CALM1 (calmodulin 1)
- MATR3 (matrin 3)
- RPS5 (ribosomal protein S5)
- QKI (QKI, KH domain containing RNA binding)
- PPP2R2A (protein phosphatase 2 regulatory subunit Balpha)
- NPEPPS (aminopeptidase puromycin sensitive)
- G3BP1 (G3BP stress granule assembly factor 1)
- ARL6IP1 (ARL6 interacting reticulophagy regulator 1)
- CAPZA1 (capping actin protein of muscle Z-line subunit alpha 1)
- TAX1BP1 (Tax1 binding protein 1)
- ACSL3 (acyl-CoA synthetase long chain family member 3)
- MAP4K4 (mitogen-activated protein kinase kinase kinase kinase 4)
- PGK1 (phosphoglycerate kinase 1)
- RPS8 (ribosomal protein S8)
- ACTR2 (actin related protein 2)
- RPLP0 (ribosomal protein lateral stalk subunit P0)
- HSP90B1 (heat shock protein 90 beta family member 1)
- TXNRD1 (thioredoxin reductase 1)
- ARF1 (ARF GTPase 1)
- HNRNPH1 (heterogeneous nuclear ribonucleoprotein H1)
- PJA2 (praja ring finger ubiquitin ligase 2)
- TAF1D (TATA-box binding protein associated factor, RNA polymerase I subunit D)
- RPS21 (ribosomal protein S21)
- INSIG2 (insulin induced gene 2)
- LCORL (ligand dependent nuclear receptor corepressor like)
- EREG (epiregulin)
- TOP2A (DNA topoisomerase II alpha)
- CENPF (centromere protein F)
- MXI1 (MAX interactor 1, dimerization protein)
- FAM162A (family with sequence similarity 162 member A)
- USP3 (ubiquitin specific peptidase 3)
- TM9SF3 (transmembrane 9 superfamily member 3)
- S100A10 (S100 calcium binding protein A10)
- ELL2 (elongation factor for RNA polymerase II 2)
- TMSB4X (thymosin beta 4 X-linked)
- SGO2 (shugoshin 2)
- RPL36AL (ribosomal protein L36a like)
- RPL23 (ribosomal protein L23)
- RLF (RLF zinc finger)
- SMG7 (SMG7 nonsense mediated mRNA decay factor)
- GPRC5A (G protein-coupled receptor class C group 5 member A)
- MARCKS (myristoylated alanine rich protein kinase C substrate)
